Perturbed factor: Neurod1 (DataSet_11_087)
Organism: Mus musculus
Source: KnockTF
Method: differential expression after knockdown or knockout of a transcription factor or cofactor; direction is not given

Most changed genes, in the source's order (500):
Gh, Prl, 4930511A02Rik, Neurod1, Plscr1l1, Gje1, Ugt2a3, F11, 4930483J18Rik, Uncx, Arl13a, Klrg2, 4930455J16Rik, Krtap14, Omt2a, Bard1, Lypd4, Ces2a, Apol6, Gjb5, Krtap9-3, Mir133b, Zfp616, Klrc2, Il12a,
Ttc23l, 4933402D24Rik, 4933413J09Rik, Prl7b1, 1700016P04Rik, Mogat2, Fndc3c1, Lrrc4b, Or52z1, Cyp4a14, Mmp13, Prl8a6, S100a5, Pgk2, Adh6-ps1, Aadac, Tmem212, Defb8, Adamts19, Vmn1r47, 4930519F16Rik, Ces1f, Tmem225, Unc79, Gpr25,
Ear4, Serpinb9g, Hrh4, 5730488B01Rik, Tpsab1, Cyp2c39, Serpini2, Prl4a1, Mup10, Fbxw22, Crygf, Ildr1, Krtap31-1, Krtap19-5, Zdhhc11, Tacstd2, Nt5c1b, G6pc1, Slc7a15, Kcnk7, Gm17455, Myo18b, Cldn8, Cyp17a1, Chrnb3,
1700013H16Rik, Ibsp, Cyp3a13, Mrgprb1, A4gnt, Hoxc8, 4930467D21Rik, Klk1b7-ps, Dlx1as, Trpm8, Lce1a1, 5430434I15Rik, 5330411J11Rik, Gm19461, Gdf2, 8430437L04Rik, Htr3b, Pou5f1, 2310005E17Rik, Rpe65, 4933427E13Rik, 4933425B07Rik, 4933411G06Rik, Dlx1, Crisp4,
Ambn, Hcrt, Slc14a2, Krtap4-6, Spmip5, Krt82, 4921513I03Rik, Alppl2, Dmp1, Krtap19-3, Cabs1, Dcpp1, Tmprss13, Ang4, Cd200r3, Cyp2d26, 4833427F10Rik, Usp44, Vmn1r13, Magea6, Hmgb4, Adh6a, Krt71, Gjb4, Tacr2,
Klrc3, Atp6v0d2, Speer3, Cylc2, Pth, Csn1s1, Anxa13, Gdnf, 9530002B09Rik, A530053G22Rik, Uts2, Acp5, 4930555B11Rik, Retnlb, Prss27, Ms4a13, Cib3, Lce1l, Ifi202b, Pax5, Gm16982, 4930429F11Rik, Or5g26, Ca6, 8430431K14Rik,
Gykl1, Prl7a2, Smlr1, Pdx1, Nmur2, Rsph6a, Rdh7, Cypt12, 4930473O22Rik, Yipf7, Clec4f, Piwil1, 1810018F18Rik, Cmtm1, Msx3, Capns2, 1700009N14Rik, Tbx22, Rnf222, Gad1, Mroh9, 3110009F21Rik, Tnfsf8, 4930413E15Rik, 1700006F04Rik,
Creb3l3, Nkpd1, 4930480K15Rik, 8030442B05Rik, Or51b4, Calcoco2, Lce3b, Fut1, Tcl1b4, 1700013G24Rik, Mrgprg, Tnfsf11, Ctsr, Krt16, Gcnt7, 4933440M02Rik, 1700020A23Rik, Sectm1a, Krtap15-1, Trpd52l3, Adipoq, Gja3, Zfy2, Myh2, Ctag2,
Kis2, Ccdc179, Trim31, Abcb11, Serpina5, 4930455H04Rik, Prl3c1, Ccdc70, Gstt4, Rbmxl2, Dnajc5g, En1, Prss54, Pate4, Olig3, 4930471G03Rik, Il1f10, Il21, 1700031F05Rik, Kcnj2, Ninj2, Aspdh, Ceacam14, Lcn5, Mrgprh,
Slc22a26, Sftpb, Avpr1b, Wnt8a, Tmem174, Grap2, Gm9899, Krtap9-20, Pkd1l2, Siglecl2, Slc23a3, Tnn, Nxnl2, Krt76, Fgf15, Fgf16, Scgb1b2, Tpsb2, Or10d5j, Krtap4-16, Trp53tg5, Tlr5, Hsh2d, Cfhr2, Prss40,
Serpinb7, Krtap13, Trim63, Fezf2, Mog, Mael, Csn1s2b, Glrp1, Nat3, Sftpd, Fbxw24, Mmp9, Magix, B230216N24Rik, Aqp5, Cma1, Gpat2, Irx2, Egfem1, F13b, Fcna, Prg3, Spz1, Slc18a3, Prss46,
Etv2, Chrna2, Tdrd9, Slc36a2, Smco2, Cyp2d9, Or13c7b, Dnajb8, Serpinb11, Cpa3, Dmrtb1, Nrg1, Mcpt4, Mcpt-ps1, 1700110I01Rik, Foxg1, Gpx5, Capza1b, S100a8, Serpinb2, 4930478L05Rik, Kif2b, Cbln3, Nxf7, 9130024F11Rik,
Spam1, BB031773, Klk1b8, Apcs, Cnih3, Slc27a5, Slc7a12, Satl1, 6030498E09Rik, Sult2a2, Gcg, Agr2, Mybphl, 4930425O10Rik, Cyp2c65, Kcns1, Naaladl1, Ccdc172, Camp, Actrt1, Slc6a7, Slc6a12, Ccl17, Zcchc13, Zfp735,
5031426D15Rik, Cxcr5, Myf6, Nlrp10, Lyz3, Vmn1r11, Six2, Cryga, Gm10857, Gsdmc2, Cldn16, Cyp2j5, Nobox, Tyr, Speer4b, Ndufc2, 1700027J07Rik, Fpr3, Vsig2, Abcc6, 4930558K02Rik, 1810008I18Rik, Map3k7cl, Krt7, Psors1c2,
Gjc3, Igbp1b, Dlx5, 1700008P02Rik, Lpar3, Irgc, Mlip, Tmc5, 1700128F08Rik, Retnla, Bfsp2, Chrm4, Tmprss4, Fam170a, Card11, Prss50, Chat, Abra, Il20ra, Gbx2, Wif1, Anks4b, 1700010B08Rik, C430002N11Rik, Hoxc10,
Ptprv, Galnt5, Grm2, 1700123O21Rik, Vdr, Serpina9, Abca6, 1700009J07Rik, 2610027K06Rik, Tbrg3, Robo2, Fpr-rs3, Smr3a, Fpr1, Gm5891, Vmn1r40, Sdr16c6, Igll1, Gm614, Lcn12, Btnl2, 1700034G24Rik, Cort, Strc, Cdc25c,
Slc22a19, Susd5, Vmn1r51, Prss39, Pnma1, Calml3, Slamf1, Col6a3, Pramel6, BC048671, Foxa2, Samt4, Marco, Scp2d1, Tecta, 1700054K19Rik, Klk1b27, Prss52, Htr1b, Umodl1, Fam228a, 1700007F19Rik, Atp6v1b1, 5830432E09Rik, B3gat2,
Hoxb2, Hs3st3a1, Zp1, Or10a4, Ccr1l1, Cd1d2, Ltb4r1, 4930440C22Rik, Cxcl2, Ngp, Tpsg1, Trem3, Crct1, Ap1m2, Sec16b, Mmp1b, Ms4a18, Tekt3, Krtap16-3, Dppa2, Guca2b, Hrnr, Gbx1, 4930426D05Rik, Or51e1,
Casq2, 2410021H03Rik, 4930546C10Rik, Muc5b, Il6, F7, Slc30a2, Dmrt1, Ppp1r14d, Tmem86b, Krtap9-22, Nkx3-1, 1810064F22Rik, Csf2, Ldhal6b, Pcdhb5, Astl, Postn, Krtap5-3, 1700120E14Rik, Mmp12, 4930434J06Rik, 9430014N10Rik, Ccr8, Krtap13-1,
Ptf1a, Trim43a, Esx1, Slc22a6, Gjd4, Tex36, Klk10, Acsm5, Ccr4, 4933427D06Rik, Gng8, Reg2, Hand2, Sox1, Tceal7, Ctsk, Col24a1, Cyp4b1, Msln, Mx1, Gjb3, Serpina3i, 4930442L01Rik, Vmn1r29, Otc
